AE-13-WW30_1uM
Homo sapiens, Harmonizome dataset NIBR DRUG-seq U2OS MoA Box Gene Expression Profiles

Dose=1uM, CID 14403147, 5-HT3 Antagonists targeting HTR3A (Novartis, 14403147)

Link: https://pubchem.ncbi.nlm.nih.gov/compound/14403147
Set type: drug perturbation
Association: gene-drug perturbation associations by differential expression of gene following drug perturbation
Measurement: gene expression by RNA-seq

Increased expression (29):
RPS18 FRMPD4 POLR2I NDUFA3 BLVRB UQCC3 COX6B1 RPS29 LSM7 HSPB1 UBB NAA10 MDK RHOG TRAP1 TBCB PHPT1 SCAND1 ZNRD2 ADRM1 DNAH17 CCNI SNRPB TUBB LMNA
NDUFA13 GAPDH MPG NDUFA9

Decreased expression (13):
EIF4G2 CEP78 UMPS PTCD3 ZC3HAV1 NPC2 LRRC37B RAN GGA2 RPS4X RABEP1 TPM1 NSMCE4A
